# BF-89-QD24_0.01uM

Organism: Homo sapiens
Source: Harmonizome dataset NIBR DRUG-seq U2OS MoA Box Gene Expression Profiles
Set type: drug perturbation
Association: gene-drug perturbation associations by differential expression of gene following drug perturbation
Measurement: gene expression by RNA-seq

Dose=0.01uM (Novartis)

Increased expression (3):
KLHDC7B, RPL36A-HNRNPH2, DAD1

Decreased expression (12):
- SLBP (stem-loop histone mRNA binding protein)
- PRMT5 (protein arginine methyltransferase 5)
- TXNDC5 (thioredoxin domain containing 5)
- INTS14 (integrator complex subunit 14)
- NFE2L1 (NFE2 like bZIP transcription factor 1)
- CSNK1G2 (casein kinase 1 gamma 2)
- PARVB (parvin beta)
- MAFG (MAF bZIP transcription factor G)
- DUSP7 (dual specificity phosphatase 7)
- SPECC1L (sperm antigen with calponin homology and coiled-coil domains 1 like)
- CDK5RAP3 (CDK5 regulatory subunit associated protein 3)
- GNPAT (glyceronephosphate O-acyltransferase)
